Organism: Homo sapiens
Source: Enrichr library LINCS L1000 Chem Pert
Set type: genes differentially expressed after treatment with a drug or compound
Resource: https://clue.io/

Up-regulated or higher (14):
ADA, BIRC2, C2orf72, CCKBR, DSG2, EHD2, NOTCH1, NPEPL1, NPHP4, PAGR1, PKLR, REEP4, RPA1, RREB1

Down-regulated or lower (8):
- AP1M2 (adaptor related protein complex 1 subunit mu 2)
- APEH (acylaminoacyl-peptide hydrolase)
- ATN1 (atrophin 1)
- BBS4 (Bardet-Biedl syndrome 4)
- CACNA1I (calcium voltage-gated channel subunit alpha1 I)
- CHI3L1 (chitinase 3 like 1)
- CROCC (ciliary rootlet coiled-coil, rootletin)
- ITGA2B (integrin subunit alpha 2b)

Set: CPC006 HT29 6H-calpeptin-10.0
